# BRD-K83786559

Organism: Homo sapiens
Source: Harmonizome dataset LINCS L1000 CMAP Chemical Perturbation Consensus Signatures
Set type: small molecule perturbation
Association: gene-small molecule associations by differential expression of gene following small molecule perturbation
Measurement: gene expression by L1000 assay

Increased expression (247):
HSD17B1 BMP8B CASS4 CCNE1 PAPSS1 MAST1 NAA50 ACTN3 MED20 EXTL1 EPRS1 KDM2A MPIG6B RS1 FXR2 C11orf24 EMILIN1 FUT1 PRSS1 PRRX2 COL5A2 KRTAP1-1 NLGN4X MEPE MMP17
TSSK1B PCDHA6 CELA2A COL5A1 H1-2 SRY P3H1 ADAMTS2 H2BC12 ESM1 PCDHB8 TM9SF2 KCNK2 SOX3 PMS2P4 FXYD7 HROB IL4 CELA3B ACTL6B FAM168B GCDH SLC22A1 CSDE1 ANKRD27
CBARP PADI4 EGR4 TMEM97 ARHGAP28 SRF SLC1A5 EPYC MIA2 SLC38A4 SMTN SHISAL1 DHPS MPHOSPH10 HSP90AB1 XRCC6 FGR C1GALT1 GP9 EXTL3 PRKACA NCR1 IGF2R CKM FGF18
GSC2 ASB6 F13B CELP PDGFB ZC3H13 ARPC2 KCNJ4 NTRK1 PRKCG LCN1 INTS8 HTR3B CKAP5 POTEKP NPPA ATP5F1A DHX34 TONSL BRDT GALR2 LIMS2 MYH8 GADD45A CPN2
HAS1 MEST IFNA1 SEMA3D SOX15 NRDC C9 PNOC DYSF H2AC6 CMKLR2 VAX2 RGS14 BSCL2 ATP8B3 PRSS50 STX11 COMP CLSTN1 IL3 RBM38 CALY LRRC15 TBX21 AREG
MUC6 CRP TACR3 CTF1 OXCT2 MBNL1 RFX1 UTS2 MATN3 PHF24 RALBP1 MIIP STK3 NRDE2 CLCN1 SLC25A3 ZDHHC7 EHD4 TMEM109 CKAP4 VCAM1 BST1 ACAN CPA1 INS
R3HDM1 MNS1 FETUB ACOXL GPC1 H2BC21 CLTCL1 TSBP1 PACS1 CYP2C9 ATOSB PRSS8 FBXL5 CACNA1C ARF1 BARX1 CXCR2 SLCO1B1 ATG9A CDH13 NARS1 SKA1 DMP1 PSEN2 SH3BP4
TRPV4 TNNT3 USP1 NDST4 MFN2 OPRD1 POU3F3 TGOLN2 MROH7 NKX2-8 CPTP GUCA1A LRRC47 PENK TEX261 KCTD17 POU6F2 CYP2E1 PRKCB HOXD3 COL2A1 SLC26A1 GRB14 SERPINA4 TMSB10
KLRF1 DCTD TRIM58 SUCO COL6A2 SERPINE2 MAPKBP1 HLX CALCB PRG4 THOC1 SSTR4 RGS3 AARS1 PTH1R RHOD PPIL6 USP5 SEC31A ADIPOR1 DCTN1 COL21A1 GNRHR PLD3 PPP1CC
MAP2K3 ANGPTL3 CELA2B ITIH1 LRPPRC DHRS1 SLC13A4 DKKL1 EML3 TSEN34 ROCK1 GCM2 SLC3A2 ROBO4 KCNQ4 CLPB MAP4K2 PPIP5K2 SLC4A3 CLDN9 KHDRBS1 GHRH

Decreased expression (226):
TRADD, PIN4, ABCB7, PDK4, SEC31B, NDUFB2, RMND1, PTEN, SAMSN1, PDE3B, PLIN2, PLD1, TAAR3P, RUFY3, TRIM9, FCGBP, HEMK1, HHEX, SLCO2B1, ZNF12, TMEM135, MORC4, ITPR1, PLP2, SLIRP,
TRIM66, LYRM2, TCEAL1, SYNGR2, ETS2, DIO2, ADGRL3, OGG1, ADAP2, BIRC3, PTCD2, RIMS2, MBTPS2, HK2, HSBP1, MAPK10, GSTCD, CGA, CREM, CSNK1D, CHST5, ACVR2B-AS1, NFIB, CTSC, RFTN1,
SIGLEC1, ZNF652, RASA2, MRPL48, NME6, MS4A4A, KLF9, TFB1M, BFAR, BCO1, HEMK2, RPP14, ZNF195, OXLD1, PIK3IP1, CEP350, CTSH, TBC1D8B, MRPS33, ADAMDEC1, C1QA, IKBKE, ADORA3, GPHN, COX7B,
CDKN2C, COQ7, SLCO1C1, KXD1, GTPBP8, PTER, USE1, PSG7, ADORA2B, NUFIP1, AHCYL2, CRBN, PHKA1, NTRK2, TRIM14, UGT2B28, CUL5, SCD5, ZFP30, PDK3, ACVR2B, IKBKB, CDKL3, KDM4B, CDC14B,
KIF16B, SYNJ2BP, YAF2, CXCL14, IGBP1, DIXDC1, RBMS2, SCAMP1, CD86, RARRES1, ATP8B4, RNASE6, MTUS1, DYNC2I1, ALDH1A1, PLGRKT, HIPK2, RPL23AP32, ATG7, HIKESHI, GSTM4, C1QB, RNF186, REL, IFT38,
MLLT10, TCIM, PECR, COX11, APOBEC1, TNFSF10, CD209, POT1, CZIB, TLR5, ETV1, MTARC2, ATP1B2, NRIP3, PXMP2, ABCD2, ECI1, SOBP, KCNJ16, FPGT, RGS1, FAR2, RETREG1, MRPL23, TERF2,
DNAJC12, AK4, ZMYND11, HOPX, TRIM45, LYRM1, IL33, ANOS1, TSEN2, PRIM1, TMEM260, TRPC1, IFT22, C1orf54, CD163, ANKRD49, TFPI2, NKAPD1, GATAD1, MLYCD, PIGP, MGAT4A, CIB1, MGST2, CLCA1,
KRABD4, ZNF253, ENTPD1, GGA2, NBEA, MRPS11, BCL2L14, ETV3, SETD6, AUH, RNF170, SLC22A5, COQ9, SLC25A12, TRAF1, SS18L2, ADPRM, LEPROT, MATN2, TEX10, MIR9-1HG, ATP5MC2, MEP1B, LDAF1, DUSP10,
HEY1, NDUFA1, NPY6RP, SULT1A1, CACNB2, C3, KIF13A, DDT, ICAM3, SNRPN, PHLPP2, NDUFB3, ARHGDIB, OCEL1, NUP210, ITGA2, RPA3, CD55, S100B, BDH1, GPA33, CHM, STEAP4, METTL17, UBFD1,
CA8
